Gene list: BRD-K88378636_withaferin-a_A375_24_h_3.33_um
Species: Homo sapiens
Database: Harmonizome dataset LINCS L1000 CMAP Signatures of Differentially Expressed Genes for Small Molecules
Set type: small molecule perturbation
Association: gene-small molecule associations by differential expression of gene following small molecule perturbation
Measurement: gene expression by L1000 assay

Increased expression (160):
1060P11.3, ACKR3, ACTG2, ADAMTS1, ADAT1, ADM, ADRB2, APOD, ASPN, ASS1, ATF3, ATP1B1, BAG3, BASP1, BCL6, BIRC3, BLNK, BRD2, BTG2, CCL4, CCN1, CCNL1, CD83, CDK5R1, CDKN2AIP,
CITED2, CLU, COL1A1, CRABP1, CRISP3, CX3CR1, CXCL12, DCLK1, DDIT3, DLK1, DNAJB1, DUSP1, DUSP2, DUSP5, EGR1, EGR3, EIF5A, ESR1, FCGR3B, FOS, FOSB, FRY, GADD45A, GADD45B, GAL,
GATA2, GATA3, GCH1, GEM, GJA1, H1-2, H2AC8, H2BC12, H2BC12L, H2BC5, H2BC6, H2BC7, H2BC8, H2BC9, HDAC9, HERC5, HERPUD1, HLA-DQA1, HMGCS1, HMOX1, HSPA1A, HSPA2, HSPA6, HSPB8, HSPH1,
ID2, IER2, IER5, IFRD1, IGL, IKZF1, IL6, ING3, IRAG2, IRF8, ISG15, JUN, JUNB, KCTD5, KLF10, KLF2, KLF4, KLF6, KRT19, LCP1, LOC100505650, LUC7L3, LYN, MAPK13, MEIS2,
MFAP5, MT1F, MT1M, MT1X, MUC5B, MYC, NCK1, NR4A1, NR4A2, NXF1, ODC1, OSR2, PADI2, PDGFRL, PLAGL1, PLBD1, PLK2, PMAIP1, POLG2, PPM1D, PPP1R15A, PTGER4, RBM25, RGS10, RGS16,
RGS2, RHOB, RND3, RSRC2, RYBP, S100P, SAMSN1, SAP18, SAT1, SCGB1D2, SCGB2A2, SELE, SERPINB2, SERPINF1, SERPINI1, SLC39A14, SMIM7, SPATS2L, SPDEF, SRSF7, ST7, STC1, TCF4, TFAP2A, TMEM158,
TMEM45A, TNFAIP3, TRA2B, TRIM36, TUFT1, TXNIP, TYROBP, ZFP36, ZFP36L1, ZNF586

Decreased expression (75):
- AHR (aryl hydrocarbon receptor)
- AKR1C3 (aldo-keto reductase family 1 member C3)
- ALDH1A1 (aldehyde dehydrogenase 1 family member A1)
- ALDH2 (aldehyde dehydrogenase 2 family member)
- ALOX5 (arachidonate 5-lipoxygenase)
- AREG (amphiregulin)
- ARPP19 (cAMP regulated phosphoprotein 19)
- ASPH (aspartate beta-hydroxylase)
- B4GALT6 (beta-1,4-galactosyltransferase 6)
- C1orf116 (chromosome 1 open reading frame 116)
- CA12 (carbonic anhydrase 12)
- CA9 (carbonic anhydrase 9)
- CD46 (CD46 molecule)
- CD59 (CD59 molecule (CD59 blood group))
- COPA (coat protein complex I subunit alpha)
- DPYSL2 (dihydropyrimidinase like 2)
- DRAM1 (DNA damage regulated autophagy modulator 1)
- ERBB3 (erb-b2 receptor tyrosine kinase 3)
- EREG (epiregulin)
- EXOSC4 (exosome component 4)
- FZD6 (frizzled class receptor 6)
- GDE1 (glycerophosphodiester phosphodiesterase 1)
- GPSM2 (G protein signaling modulator 2)
- GSTO1 (glutathione S-transferase omega 1)
- GSTP1 (glutathione S-transferase pi 1)
- HMGCS2 (3-hydroxy-3-methylglutaryl-CoA synthase 2)
- HOPX (HOP homeobox)
- HSD17B4 (hydroxysteroid 17-beta dehydrogenase 4)
- IARS2 (isoleucyl-tRNA synthetase 2, mitochondrial)
- IL13RA2 (interleukin 13 receptor subunit alpha 2)
- JAG1 (jagged canonical Notch ligand 1)
- KLHL9 (kelch like family member 9)
- LAMP2 (lysosome associated membrane protein 2)
- LAPTM4B (lysosomal protein transmembrane 4 beta)
- LDHB (lactate dehydrogenase B)
- LGALS3BP (galectin 3 binding protein)
- LTBP1 (latent transforming growth factor beta binding protein 1)
- LUM (lumican)
- LYPLA1 (lysophospholipase 1)
- MALL (mal, T cell differentiation protein like)
- MAP7 (microtubule associated protein 7)
- MGP (matrix Gla protein)
- MN1 (MN1 proto-oncogene, transcriptional regulator)
- MSRB2 (methionine sulfoxide reductase B2)
- NIT1 (nitrilase 1)
- NQO1 (NAD(P)H quinone dehydrogenase 1)
- NRIP1 (nuclear receptor interacting protein 1)
- PANK3 (pantothenate kinase 3)
- PLCB1 (phospholipase C beta 1)
- PLIN2 (perilipin 2)
- POLD4 (DNA polymerase delta 4, accessory subunit)
- POSTN (periostin)
- PSMD10 (proteasome 26S subunit, non-ATPase 10)
- PSPH (phosphoserine phosphatase)
- PUF60 (poly(U) binding splicing factor 60)
- RAB13 (RAB13, member RAS oncogene family)
- RAB4A (RAB4A, member RAS oncogene family)
- RBP1 (retinol binding protein 1)
- SCAND1 (SCAN domain containing 1)
- SERPINE2 (serpin family E member 2)
- SLC25A46 (solute carrier family 25 member 46)
- SLC5A3 (solute carrier family 5 member 3)
- SPON1 (spondin 1)
- SVIL (supervillin)
- TLR4 (toll like receptor 4)
- TMED10 (transmembrane p24 trafficking protein 10)
- TMX4 (thioredoxin related transmembrane protein 4)
- TNS1 (tensin 1)
- TNS3 (tensin 3)
- TSPAN6 (tetraspanin 6)
- USP6NL (USP6 N-terminal like)
- VCAN (versican)
- WWTR1 (WW domain containing transcription regulator 1)
- YWHAE (tyrosine 3-monooxygenase/tryptophan 5-monooxygenase activation protein epsilon)
- ZBTB18 (zinc finger and BTB domain containing 18)
